Organism: Homo sapiens
Source: Harmonizome dataset Tahoe Therapeutics Tahoe 100M Perturbation Atlas
Set type: drug perturbation
Association: gene-drug perturbation associations by differential expression of gene following drug perturbation
Measurement: gene expression by RNA-seq

Increased expression (100):
LAMB3 TPT1 SMURF1 VCAN LMO7 TM4SF1 B4GALT5 ANXA11 RABGEF1 PLAUR ITGB1 GPRC5A CEACAM6 KCNK1 FOXO1 VCL CORO1C KLK10 SLC20A1 NPSR1 FERMT1 ACTN4 F3 ITGB4 LAMA4
PLAT ARHGAP42 MIDN NCOA3 BZW1 MYOF PERP AHNAK TNRC18 TGFA CDH17 LY6E ELF3 KLF6 ARL6IP1 NT5C2 HYCC2 CDC42BPA EPB41L1 KRT18 KIRREL1 SMG7 FAT1 DUSP12 DENND2C
BCL2L1 NUDT4 MTUS1 AGFG1 IFI16 THBD WAC JUP AZIN1 PRSS3 PTPRR SEMA3B YWHAQ WNT2B SPRY4 MX2 INPP4B WWC1 SNRK KPNB1 RHPN2 SERPINE2 MYH9 COL17A1 ZNF292
DDX5 CLIC1 TLK1 IER3 PDE4D SERINC5 SEMA4B FBXO34 UBE2E1 PGK1 CYB5B RPS24 THOC2 SAMD9 ITGB8 IFI6 ITPRID2 TJP2 B4GALT1 TMEM164 ZMYND8 RAP1GAP2 PPP3CA SREK1IP1 ANKRD11

Decreased expression (100):
NDRG1 EFNA5 IGFBP3 ZSWIM6 BAIAP2L1 TMSB10 HSP90B1 GAPDH RIOK3 EGFR MCL1 APLP2 GBE1 ITGA2 ERRFI1 ATP2B4 VIM KTN1 ASAP1 RPS2 LRRFIP1 P4HA1 UBA6 FAM107B POTEF
EIF1 HERC4 FTH1 ESYT2 PABPC1 RPS3 BNIP3L ANXA2 MORF4L2 ZCCHC7 RPL37A SRRM2 SEC31A ASAP2 MBNL1 SBF2 GOLGB1 HIVEP2 TPM3 DIAPH1 RPS6 EZR PTMA MACF1 ABTB3
TXNIP RPS8 MXD1 HSP90AB1 S100A11 EXT1 RPS27 MARK3 PPARD AKAP9 PRRC2C RPL7 DSPP FAM13A OPTN SKAP2 ARIH1 ASPH TEAD1 FNIP1 NPM1 CDCP1 MED13L RALGPS2 TAX1BP1
INTS6 RPLP1 CCDC88A ABL2 ARHGEF12 DHRS9 ERBIN GREB1L BLZF1 RPS12 TLN1 RUNX1 DOCK5 RPL11 RAB2A PPDPF RPL12 CEACAM1 MUC17 PMM2 ERC2 ACBD3 PHLDA1 UBC RPL5

Gene set: Bisoprolol (hemifumarate)_AsPC-1
Bisoprolol (hemifumarate) perturbation in AsPC-1 cell line (Tahoe Therapeutics)
